CPC008 HEPG2 6H-ncgc00182390-01-10.0
Homo sapiens, Enrichr library LINCS L1000 Chem Pert

Set type: genes differentially expressed after treatment with a drug or compound
Resource: https://clue.io/

Up-regulated or higher (72):
AHSA1 TNFRSF4 SLC5A6 ZNF586 PNMA2 CD81 HEATR1 SH3BP5 MELK B3GALT1 AP1M2 CACTIN CAPZA2 UTP14A CDH3 HSP90B1 CD40 FUT9 KIF18B COL10A1 AKR1A1 APEH DUT IGHM BNC2
MBNL2 HSPH1 PTK2B KIRREL1 MKNK1 VPS26C ERLIN1 BBS4 NUDT7 HLF G6PC2 CACFD1 HLTF ARHGAP25 ZZEF1 TIMELESS HNF4A ANKRD12 LOXL1 ASXL2 HLA-DRA PLEKHH3 BMP6 SMC1A ADH5
DICER1 CNPY2 SYNGR3 ASMTL GLUL DIPK2B CEP97 HTR5A CLN3 HEBP1 C11ORF48 ZZZ3 ASRGL1 ERGIC3 TNK2 AKIRIN2-AS1 GAS2 EP300 CDHR1 HNRNPH2 AASS ALDOB

Down-regulated or lower (73):
ITPR1, NPY6RP, AGPAT4, PLA2G4A, NFIB, IGFBP1, FCER1G, ASCL1, ZNF821, H4C4, DUSP1, GJB3, BTBD3, H2AC11, RASA1, YRDC, CCDC25, PROM1, CTNNAL1, PPIA, ACRV1, PPFIBP2, ARSD, CHRD, NR2E3,
FOXM1, MARS1, C6orf62, BMAL1, TOR1AIP1, ANK2, ARL6IP4, ATP6V0C, BLMH, ARHGAP26, QPCT, ABCA6, NRP1, ATP6V0E1, CCNC, GABRA6, BIRC3, TNFRSF21, INO80B, ABCA5, OR10J1, KRT16, LHCGR, GABBR2, FUBP1,
AGPAT3, L1CAM, EPB41L1, TMEM97, BBS7, RPAIN, CHML, ALDH18A1, NRSN2, IL13RA1, NRIP3, KNG1, GAS8-AS1, CCDC81, NRF1, ICAM3, ELAVL1, LRPAP1, IPO7, TM4SF1, GAL, RNF19A, AP3S2
